Silenced gene: RPL21
Species: Homo sapiens
Database: CM4AI KOLF21J CRISPRi Gene Perturbation Atlas, Harmonizome

Up-regulated genes (268):
WFDC8, IL23R, ZNF324B, KDM1B, CRYGN, PFN4, SNX9, GHR, TNFRSF25, CEL, CARNS1, LAIR1, MORN5, TM4SF20, LRRK2, NSRP1, BMP5, SPATA33, ANGPTL7, PPP4C, SLC31A2, MAP3K19, CDA, TXNDC8, PCDHA11,
LDHAL6A, FAM13B, CFAP97D2, SLAMF7, FGF16, BIN3, CYP3A43, PRTN3, SRSF10, ALPG, ITPKA, LIM2, MYO16, C2orf66, ODAD4, NPY, LOC124902436, PDIK1L, FRG2C, DNAJB1, RAD54L, GCLC, ANXA8, TSPYL5, OR2T8,
AANAT, LY6L, RC3H2, OR2A12, SHARPIN, BDKRB2, BPIFB4, ATP13A5, OTOA, FMO2, NECAB2, LRTM3, CBR1, POU2AF1, TENT5D, DNAI7, OIT3, PINLYP, GPRC6A, GFAP, STMN1, SPDEF, NRAP, FIBIN, EMC4,
POLR1F, VRK3, RPS19BP1, PDIA2, CTRB1, SLC46A3, C10orf67, CLEC4G, WT1, LY6G6C, DIRAS2, SMPD3, SCN11A, RPL29, SCN2A, SMIM45, BHMT, PAQR6, CDH22, S1PR1, C1orf53, PHF23, BANF2, SLC18A1, GLDC,
PSG5, ALKAL1, FNDC7, PKLR, LY6G5C, TRIM55, C2orf72, PRSS38, WFDC13, LRRC74A, DNAJB13, COMP, UBE2L3, PTPRH, CLCF1, DNAJC2, AGAP2, GREP1, ANGPTL3, OOSP1, APOL1, MMP12, CDKL1, ACP4, KCNJ9,
OXGR1, GABRR3, TAS1R2, ANKRD61, MPV17L2, CFAP45, ELF4, VIT, CYSLTR1, MBD2, SPCS3, SLC6A3, GFI1B, LHX1, GPR162, SIM2, TLR6, CEBPA, NAPSA, GNG2, TBPL2, HHIP, CC2D2B, APOF, CAMK2B,
RGS13, ATPSCKMT, TAS2R20, RBMXL2, SLC2A7, LDAH, GBP3, MAP1LC3C, TAF7L, TGM2, DUSP26, RPS28, C1orf185, PKN1, CDH9, GRM2, ARL13B, ANXA1, DNASE2B, C1orf167, CD52, TRIM61, ONECUT3, DLX3, MRPL21,
R3HCC1L, MUC17, GHRHR, PLA2G3, LRRC43, CNTNAP4, GPRASP3, LAMA4, CYRIA, PHOX2A, SLC17A6, SLIT3, NPY2R, TAF1L, APOBEC3H, TEDC1, MC5R, TMPRSS12, ADH1C, CLDN2, GAS2L2, ZNF679, FRMD1, STK24, ZNF267,
GSTM5, PTPN20, ACOX2, CASP10, TRIM73, RELL2, RP1, NANOS3, LRG1, NAT2, LCP1, ASB14, MYO1A, LIX1, FUT2, ASPHD1, RHBDL3, MT1A, ZCCHC9, MAGEC3, SCARF1, EN1, MESP1, LYNX1, TECRL,
FGF23, ASB17, KCNMB1, ASAH2, TBX10, BEND2, GJD3, FAM177B, ZBED6, RAPGEF2, DPP4, PAG1, ZNF569, CCDC69, PCDHGA3, CATSPERD, DCX, SPI1, CORT, BMX, LVRN, EFNA1, ZNF157, ANGPTL6, FCRLB,
DCLK2, BTC, RCN2, KRT86, LRRC10B, CD34, MAPK8, DRC5, SH2D4B, ZCCHC12, DYNLRB1, TMEM138, PRSS36, CASQ1, APLNR, PDE6A, TRPV5, MRLN
